Organism: Homo sapiens
Source: Enrichr library Sciplex Drug Perturbation Signatures 2025
Set type: genes differentially expressed after treatment with a drug or compound
Resource: https://jaspar.elixir.no/

Up-regulated or higher (498):
ARHGAP12, SATB2, RAD51B, ARRB1, DNAJC9, PPIB, UBE2H, TMEM267, UBE2J2, ZC3H4, FOXN2, DNASE1, SLC35D1, KDM1A, ORAI2, PNKD, ARHGAP5, NCAPG2, SPPL3, TBC1D5, PTRH2, DIDO1, HSP90AB1, CLOCK, FBXL4,
RAB3GAP1, BIRC6, TMEM245, GNGT1, ELF2, SEPTIN7, DENND4C, TRIM56, SPTBN2, RNASE1, SFTPA2, EXO1, NFAT5, DYRK1A, ANAPC16, SYAP1, NCOA6, UBA2, RPL15, CMSS1, WASL, DNA2, RAPGEF2, USP24, EIF3H,
HNRNPC, FAM13A, MMS22L, INTS2, SLC5A3, ZNF124, UFD1, SERPINA2, MYBL2, CAVIN1, RBM28, PPP2R5E, WDR4, SEC61A1, LUC7L3, POM121C, BTAF1, TMEM41A, TAF15, KLHL8, ZDHHC14, MTHFR, TMEM165, CREBBP, ST6GAL1,
NF2, GPATCH8, USP32, RPS8, ARHGEF12, IPO9, UBR5, CDC42BPA, CTNNB1, TMED9, IGF2R, MRTFA, CSMD1, IL12RB2, G3BP1, ATP13A3, FXYD5, TNFAIP8, SRPK1, TEX15, UBXN2A, YWHAE, PRAME, RRM2, BRIP1,
KCMF1, NVL, RCOR1, AIG1, SRRM1, ZNF451, PSME3IP1, USP7, PAN3, PHIP, ZNF609, NFXL1, ACTR3C, POLDIP3, ZRANB3, TGFB1, CSDE1, TRA2A, ATF5, NES, PDLIM7, DENND4A, PHB2, ARHGEF11, TANGO2,
DIAPH3, SKP1, FBH1, ARID2, SPAG9, ARID1A, MLH1, YY1AP1, METTL15, SON, NFE2L2, AKAP10, HERC1, CANX, ARFGEF1, GANAB, RPN2, RPL19, PMS1, SPATS2, DCAF7, RPS6KC1, PSMD5, ENOSF1, LRBA,
BID, NOP58, ZC3H13, CHPT1, IGF2BP1, GNPDA1, HNRNPH1, NEK1, ANP32B, ASH1L, DOCK9, AKIRIN1, PACSIN2, TUBGCP4, RRP36, SRSF10, USP12, EPS15, ZNF326, TNRC18, JMJD1C, ICAM4, TPST2, LYRM4, SLC2A13,
CMBL, EPHB4, TOPBP1, CDR2, LSR, LUC7L2, FNDC3B, PLD3, BICD1, CHD6, ENO1, CLSPN, GALNT5, VPS54, LRIG1, SIMC1, CWC25, RSL1D1, ZBTB35, MPHOSPH10, NIPSNAP2, MRPS10, TRIM37, CPSF3, RAI14,
HMGA1, RRAD, SUPT5H, CLASP2, AFG2A, PDSS2, TWSG1, TPGS2, WWP2, TRRAP, SMARCC1, DRC8, RTF1, MKI67, CD81, PSMD1, MAPK14, PRPF8, EEF2, RNF24, REST, PDIA3, CHD7, ZNF106, EAPP,
GCN1, NSD2, SIPA1L1, ZNF292, VPS53, ANK1, STMN1, AFF1, DDI2, EEF1D, POLH, ZCCHC7, PHACTR4, STAM, SMG5, SPC24, IQGAP2, ITPRID2, RANBP9, SSR2, HS2ST1, SNX8, CCDC125, GLS2, RAB12,
SUZ12, HIP1, GMPS, MCAM, PRKDC, UBE2D2, PLEC, DAND5, MASTL, CD164, PKM, MAVS, FAM78A, KIF13A, USP1, SLC35E2B, HMBOX1, ANKRD26, HMG20A, ATP1B3, MAP4, CD46, RDH13, CPNE7, PTBP1,
TNPO1, RANGAP1, EIF2AK4, NDUFS6, CENPT, GOLGA2, CHD1, PLOD3, NLRP1, NQO2, POLR2A, ZKSCAN1, ZNF804B, CPSF1, HNRNPD, SAMHD1, KIAA1958, PTPN2, SHPRH, DSTYK, MPHOSPH8, DST, NETO2, MACO1, BAZ2B,
STX5, TDRD3, DCAF6, ANKFY1, KPNA6, ATXN7, SLC19A1, AK4, GRIPAP1, ABCC5, TESK2, AIMP1, RAB8B, PEAK1, SET, ACIN1, BUB3, IL6ST, TUT4, YARS1, LARP1, PPIP5K2, AHI1, ELAPOR2, SETX,
EIF3D, USP54, SP3, KIF1B, MRPL20, NMNAT1, AHCTF1, LTN1, PTPRA, TBK1, MYH10, SEC31A, CENPK, DIP2A, SLC25A12, HSPH1, SIK2, RREB1, KIF20B, TMCO1, ATP6V1C1, CHD4, STK40, MACF1, ARAP1,
RERE, EIF2AK1, CBX3, RAB10, SFMBT2, CPSF7, BCR, DIAPH1, NIPA1, ZNF217, SIK3, NRDC, TRPS1, TMOD3, SNX3, CELF1, STAU1, AGPAT5, MINDY2, ARID1B, TSNAX, C2CD2, EIF2B3, LMBR1, RPL32,
RPL13A, PTPN7, PPP6R3, MAP3K5, AVL9, HIC2, WNT5B, SCARB2, KMT2A, EEA1, BRD4, FANCA, PPP1R9B, SMG7, ZFC3H1, SORCS1, RPLP0, FANCI, LCORL, RTN3, LDHB, FOSL1, TRIM24, ACTR2, HSDL2,
PNO1, TNFRSF1B, ROCK2, YWHAB, RPLP2, KRT19, PCMTD1, HBG1, RC3H1, RAD51C, BTN3A3, MED13L, TLK2, ACOT8, CCM2, TMEM123, STX18, SLC44A5, RCOR3, POLE, TBC1D22B, EPB41, RPS28, PIGL, BAZ1B,
SENP6, HIVEP1, LETM1, MTPN, CLIP2, FYB1, UBR3, SNU13, LDHD, TUBA1B, UNC13D, XPO1, ST3GAL1, STIL, KCNQ5, NONO, HSF1, KARS1, CFLAR, CTTN, KMT2C, RMND1, BNIP2, KRIT1, NAV1,
CNST, SLC13A3, BRWD1, FOXP1, UBE2E1, CEP350, HM13, RPL14, CCNI, DDX6, ZNF638, THRB, SRPK2, GRB2, ANKRD17, INTS13, BST2, ISYNA1, EIF3I, POM121, RAB33B, JADE3, SETD5, RBM15, DNM2,
GSR, DENND6A, EP400, ATAD2, SORT1, PRRC2C, PRKAR2A, KPNA3, POTEF, AK3, LRP10, HNRNPR, TAB2, LTO1, EPRS1, PSMA5, TBL1X, RNF217, ANAPC1, CALU, GON4L, TMEM184C, GALNT12

Down-regulated or lower (499):
AAK1, ABCC4, ABL2, ACLY, ACSM3, ACSS2, ACTN4, ACTR3, ADD3, ADGRV1, AGPAT3, AK1, AKAP8L, ALDH1A2, ALPK1, ANK3, ANKRD11, ANKRD28, ANKS1A, ANO10, AOPEP, AP3B1, APLP2, APRT, APTX,
ARB2A, ARHGAP11B, ARHGAP21, ARHGEF3, ARID4B, ARL15, ARL5A, ARL8B, ASAP1, ASPM, ATG7, ATP11A, ATP2A2, ATP5IF1, BACH2, BCAS3, BCAT1, BCL2L1, BCL2L13, BDP1, BLM, BLVRB, BMP2K, BMPR1A, BMS1,
BRAF, BRCA1, CADM2, CALN1, CALR, CAMK2G, CAPNS1, CAPRIN1, CASP8, CASS4, CBFA2T2, CBL, CBX5, CCDC57, CCT2, CD44, CDH12, CDK12, CDK19, CELF2, CENPC, CENPE, CENPP, CERS6, CFAP299,
CHD9, CHST11, CLCN7, CLIC4, CMIP, CNOT1, CNOT10, CNOT6L, CNTNAP2, COLGALT2, CPEB1, CPED1, CPPED1, CPSF6, CR1L, CRKL, CRPPA, CRTC3, CSPP1, CTBP2, CTNNA1, CTPS1, CTR9, CUX1, CYRIB,
DBF4B, DCAF10, DDX10, DDX46, DENND1B, DFFA, DGKH, DGLUCY, DHCR7, DHX30, DHX57, DHX9, DLG5, DNAJB6, DOCK8, DPP8, DSG2, EFTUD2, EGLN1, EGLN3, EIF4G1, ELP4, EMSY, EPC2, ERCC8,
ERGIC1, ESRRB, EXOC4, EZH2, FAF1, FAM117A, FAM171A1, FAM178B, FAR1, FARS2, FBXL13, FBXL2, FBXL20, FDFT1, FDPS, FGD6, FGF13, FHIT, FLT1, FNBP1L, FNDC3A, FOXJ3, FTH1, FYCO1, GABRE,
GALNT11, GALNT2, GAPDH, GATAD1, GDA, GGT7, GIGYF2, GIPC1, GLB1, GLRX3, GLYR1, GMDS, GNA12, GNB1, GOLGA1, GPC5, GPHN, GSE1, GTF2H1, H1-2, H3-3B, HBG2, HDGFL3, HECTD4, HERC2,
HIRA, HLCS, HMGCL, HMGCR, HMGCS1, HMGXB3, HNRNPU, HOMER1, HPRT1, HSP90AA1, HSPD1, ILF3, IMMP2L, IMMT, INSIG1, INTS1, INTS10, INTS11, INTS4, INVS, IQCB1, IQGAP1, IREB2, ITCH, ITFG1,
ITGB1, JARID2, JUP, KANSL1, KAT2B, KATNA1, KDM2A, KDM4B, KDM5B, KIAA0586, KIDINS220, KIF14, KIF2A, KLHDC10, KNL1, KPNB1, KRT18, KTN1, LARP4, LCLAT1, LDLR, LEPROT, LIN54, LNPK, LOC112694756,
LPIN1, LRRC8B, LSG1, LTBP1, LUZP1, LYN, LYRM2, MAML2, MAP1B, MAP7, MARCHF3, MARCHF6, MARK3, MAST2, MBD5, MBNL1, MBOAT2, MBTPS1, MDN1, MECP2, MED13, MED27, MEIS2, MELK, MFSD12,
MGAT5, MIB1, MICU1, MITF, MKLN1, MPHOSPH9, MPZL1, MROH1, MRTFB, MSI2, MSMO1, MUSK, MVD, MYH9, MYO1D, MYO9B, NALF1, NBAS, NCALD, NCOA7, NDFIP1, NELFB, NEMP1, NFX1, NIBAN1,
NIPBL, NLK, NLN, NMRAL1, NMU, NOL10, NR2F6, NR6A1, NT5C3A, NUFIP2, NUP133, NUP160, NUP214, ODR4, OPA3, OXCT1, PARD3B, PCDH9, PDCD10, PDE8A, PHLPP1, PICALM, PIGN, PIR, PITPNB,
PITPNM2, PKIB, PLCB1, PLCD1, PMEPA1, PMPCA, PNPT1, POGZ, POLE2, POLR2J3, POLR3G, PPA2, PPARD, PPFIA1, PPM1H, PPME1, PPP1R12A, PPP1R12B, PPP3CA, PPP3CB, PREPL, PRKAR2B, PRKCA, PRKCB, PROC,
PRPF40B, PRRC2B, PSMA1, PSMD8, PSME4, PTGES3, PTH2R, PTPRB, PTPRC, PTPRR, PUM3, PUS7, RAB11FIP1, RAB27A, RAB28, RAB7A, RABEP1, RABGAP1L, RAD51, RB1, RBFOX2, RCSD1, RELN, REV3L, RHOA,
RHOT1, RICTOR, RIPOR3, RNF115, RNF145, RNF149, RNF168, RNF38, RNGTT, RPL28, RPL34, RPL36, RPL37A, RPL7A, RPL8, RPS15, RPS16, RPS2, RPSA, RPTOR, RSBN1L, RUNX1, RYBP, S100PBP, SACK1A,
SAFB, SAMD4A, SBNO1, SCD, SCN9A, SEC22C, SENP5, SERGEF, SF3A3, SIL1, SLC16A1, SLC1A5, SLC25A13, SLC25A21, SLC25A37, SLC2A3, SLC30A6, SLC39A10, SLC6A4, SLC6A8, SLC7A11, SLCO2B1, SMG6, SMYD3, SNAP29,
SND1, SOAT2, SORBS1, SOX6, SPG11, SPIDR, SPIRE1, SPPL2A, SPRED1, SQLE, SREBF2, SSBP3, ST3GAL2, STAT5A, STEAP1B, STK24, STRIP2, STRN3, STXBP5, SUMF2, SUPT3H, SZRD1, TAC4, TACC3, TAF3,
TAGLN2, TAOK1, TBC1D4, TBL1XR1, TCEA1, TCF12, TFCP2, TFR2, TGFBR3, THUMPD2, TIMM44, TIMP1, TJP1, TKT, TMCC1, TMEM209, TNIK, TNPO2, TNPO3, TNRC6A, TOM1L2, TOP2A, TPCN1, TPI1, TRAF3,
TRMT2B, TRNT1, TRPM7, TSC22D2, TSLIG1, TSPAN14, TTC28, TUBA1C, TXNIP, TYMS, TYW1B, UBA6, UBAP2, UBE2L3, UBE4A, UBE4B, UGGT2, URB2, URGCP, USP15, USP4, USP6NL, UVRAG, VMP1, VRK2,
VTI1A, WAC, WDPCP, WDR33, WDR45, WDR62, WRN, WWOX, XRCC4, XRCC5, YAF2, YEATS2, YWHAQ, ZC3H12C, ZC3H8, ZEB2, ZFPM2, ZFR, ZMYND8, ZNF207, ZNF215, ZNF367, ZNF785, ZYG11A

Gene set: K562 JNJ-26854165 1ΜM 24H
